Organism: Homo sapiens
Source: Enrichr library LINCS L1000 Chem Pert
Set type: genes differentially expressed after treatment with a drug or compound
Resource: https://clue.io/

Up-regulated or higher (103):
ABCB1, ACKR3, AKAP12, AKAP8L, ALDH2, AOC1, APLP2, AQP8, BIRC2, BLNK, BRD4, C8orf33, CA1, CA4, CALB1, CCL20, CD177, CEACAM7, CERS6, CFD, CHERP, CLCA4, CSTA, CTSB, CTSS,
CTSZ, CXCL14, CXCL8, CYB5A, DACH1, DNASE1L3, DSC2, DUSP7, EFNB2, EHF, EPHX1, ESR1, ETS1, FOLR1, FOXJ3, GADD45B, GGT1, GLIPR1, GLUL, GOLT1B, GPA33, GPNMB, GRN, GSTM3, H2BC5,
HBB, HMGCS2, HMOX1, HSPA6, IFI27, IGFBP3, IRF6, KBTBD11, KRT6A, LGALS3, LY86, LYN, MS4A12, MT1M, MXI1, NDRG1, NOLC1, NRIP1, OLFML2A, PDE2A, PDK4, PEG10, PLPP3, PPARD, PRKAR2B,
PRNP, RAB11FIP1, RALA, RAP1GAP2, RGS5, RIOK3, RIT1, RNASE6, RNMT, RUNX3, S100A8, SCG5, SDCBP, SERPINB2, SFN, SMIM7, SNN, SOD2, STAR, STMN2, SWAP70, TBX2, TICAM1, TRIM36, TSC22D3,
TSPAN7, YWHAZ, ZG16

Down-regulated or lower (109):
AARS1, ACSL3, ACTG2, ADAM10, AKAP7, ALOX5, AMIGO2, ARHGEF12, ASPM, AURKA, AZGP1, BIN1, C1QTNF3, CADPS2, CAV2, CCN2, CDK14, CENPE, CHRDL1, COL11A1, COL1A1, COL1A2, COL3A1, COL5A1, COL5A2,
COL6A3, COMMD3, COQ2, CSE1L, CSF2RB, DCN, DPYSL2, ETV1, FAP, FBN1, FDFT1, FOCAD, FZD7, GAS1, GLRX, GNG10, GSTA4, GTPBP8, GYG1, HMGB1, HMMR, HPF1, HPGD, INSIG1, JADE2,
KCNMA1, KCNS3, KDELR3, KIF20A, LAMC1, LDLR, LOXL2, LUM, MAGED1, MANSC1, MDFIC, MEIS2, MET, MMP11, MYBPC1, NEB, NEDD4, NFIB, NIBAN1, NNMT, NPTX2, NRP1, NTS, OLFML2B, PBX1,
PDGFC, PKM, PLAAT3, PLK1, POSTN, PPIB, PPIE, PXDN, RAC2, RANBP1, RPN2, SFRP1, SLC16A7, SLC25A11, SLC25A6, SMC4, SRSF7, ST6GAL1, SULF1, SVIL, TCN1, TESC, THBS2, TIMM17B, TIMM8B,
TIMP3, TM4SF1, TMSB15A, TOP2A, TPM1, UAP1, UCHL1, VCAN, WNT5A

Set: LJP006 HME1 24H-BMS-387032-0.12
